Set: BRD-K75703503
Species: Homo sapiens
Database: Harmonizome dataset LINCS L1000 CMAP Chemical Perturbation Consensus Signatures
Set type: small molecule perturbation
Association: gene-small molecule associations by differential expression of gene following small molecule perturbation
Measurement: gene expression by L1000 assay

Increased expression (267):
MN1, TEX14, PIK3R1, SERTAD3, FGF12, LRCH1, HMGN5, TXNL4B, EPHA7, PCDHA2, CBLB, SLC38A1, PIGA, POLG2, LIN37, NR2C2, DNAJC28, GLT8D1, ZDHHC3, MINDY2, NDUFAF5, ARID4B, ASXL1, SAP30L, CALHM2,
FAM169A, TNFAIP3, MYT1L, DUSP2, EPM2A, SETMAR, NIN, CHD1, KLHL24, BRINP3, STAG3, GID4, TRIB3, RGS16, BPGM, ZNF423, JMJD1C, IZUMO4, TNFSF9, CNGA3, BBS7, GPC4, IL1RAPL1, ADAM2, EDIL3,
ZNF473, INPP5A, GPRASP3, SCGN, IFT20, IL21R, CA10, COBLL1, MSX2, DAZL, SLC25A4, CT55, PANK3, CSRNP2, SEPTIN6, SORL1, WASL, CDR1, KANSL1L, DACT1, ITGAV, ADA, KLHL26, ATP1A2, PGM3,
NCAPG, TRIM24, RNF103, SCAPER, CDO1, TIGAR, ZNF468, PDCD4, PAGE1, NAT1, ZNF345, CRNKL1, ITGA1, SSUH2, ATG16L1, MAPKAPK5-AS1, CADM4, CEP55, SLC12A2, RPS10, DGKD, PIKFYVE, CERT1, EXOC6B, PAQR3,
SORBS1, MMP13, NR2C1, HMMR, FZD3, IFI30, KCNAB1, SPINK2, MYO1D, AMOT, ZNF484, ADAM12, YPEL5, EEF1A2, SNX11, PKIA, OR2B2, WDR19, ALK, OSR2, HOMER1, NAALAD2, GOT1, FYCO1, IFI6,
KDM4D, IQSEC1, BNIP3L, MREG, EGR4, BRDT, TTK, SMIM2, TSC1, GAP43, BRCA2, IL32, ASMT, PDS5B, RAI2, CCL20, DMPK, ING1, RAB40A, RWDD2A, MYOZ2, TMPRSS2, MEF2A, RAD17, SEPHS2,
RBCK1, REEP1, FHL1, RAB33B, MYLK3, DCUN1D2, CTH, HOXC10, SLC6A1, ANGEL2, TDRD1, AGO3, SLC67A2, FBXO3, TIAM1, CA3, HEXIM1, HAND1, PNP, NIT1, TNRC6B, SBNO1, ATP8A1, DNAJB6, SIRT1,
MKRN1, DGKB, HAPLN1, COL21A1, BTBD7, ZMYM2, SULF1, IFI44, PPFIA3, IFI44L, RRAGD, CEP162, CETN3, ATAD5, HEXB, KLHL20, PCYT1A, ZNF432, DNMT3B, ACSL6, LRP2BP, SCAI, RNF19B, PSME4, VAMP5,
HSD17B6, TPST1, ZNF197, NAP1L3, HMBOX1, CCNT1, CDKN2B, UPF2, PINLYP, PRKAB2, ZNF10, DNAJB1, COL16A1, ZFX, CEP72, TCEAL9, MIA2, GNRH1, NUP58, TMEM135, EPHA3, DNAJB4, CCDC186, GPRASP1, ZBED8,
FAM13B, GLUD1, FMO5, RAP1GAP2, ISL1, ZNF222, DCAF6, HRC, OAS2, ISG15, PITX2, KDM6B, CCNJ, RB1CC1, PMCHL1, HOXC6, HNRNPH2, GRN, PKD1, IBSP, CDC25C, CNOT4, PIAS2, SPAG9, BRAP,
DCAF1, MTTP, IRF7, LRRC2, TESK2, OGT, ZNF81, ARL15, ATF7IP2, NXT2, ZKSCAN5, MX1, TDRD7, ODAM, ULK1, CYP3A4, OMD

Decreased expression (279):
ENOSF1, ZNF835, GFRA4, MSRA, IFNA7, KIR2DL1, CD1A, NETO2, IFNB1, NLRX1, SLC25A24, DPAGT1, RALB, ADGRA3, OR1F2P, PFKFB4, DCTD, PTPN12, ELOVL1, CEP170B, CADM3-AS1, CYFIP1, ZER1, APOL5, KCNE2,
PRY, DNASE1L3, CFL1, TRMT13, DNAAF8, GPR173, BARX1, SCNN1B, OR2C1, FANCE, TTC22, COPS6, PPP1R17, KLK6, DENND2D, UBE2E3, CTNNA3, YIPF2, DYNC1I2, GDF5, STOML2, PKLR, U2SURP, TADA2A, FOXE3,
GABBR2, KRTAP5-8, CPN1, TCERG1, KIR3DL1, CASR, CCND3, TAPT1, MEFV, NFX1, PARP16, HLA-DOB, TCF12, SLC5A7, TAF6L, BRD7, ADAMTSL4, RAD23A, STEAP1B, NTS, METTL9, CDIP1, XPO6, SIRAL2, SLC13A3,
SPG21, UMPS, DCHS2, VENTX, PDGFC, PKP3, TUBB6, CA9, FCAR, PSMA7, RTL8A, CLEC4M, KRT10, ARL2BP, TOR4A, IPO9, TRAM2, POLR1E, RNF8, MTNR1A, TCTN2, IL16, RNF208, EPCAM, GPRIN2,
RNF138, OR2F1, PCDHGA9, CRLF2, OBSCN, PHKB, FN3KRP, TOR3A, BCL2L10, LRRC41, FHL2, OLA1, NCR2, TSPAN32, PKP4, DIPK2B, APOL1, SNU13, FANCG, MUC1, FAM86C1P, OVOL2, JPT2, ATP5MC3, AQP6,
FAM149A, SERPINB10, BAZ1A, ANAPC1, NUP107, KIFC3, GTPBP3, GSTT2, SCD5, HEATR6, ANXA4, AQP2, MPZL2, MRPS18B, HROB, TRPC2, CXCR3, TYRP1, SSRP1, FRAS1, PPA2, GPAA1, LRRN2, KMT2D, LBR,
TJAP1, NME8, MYDGF, LRRC8D, GNG5, RASL10A, CNTN2, TMEM248, SEPTIN9, DCAF7, AP1M2, C6orf47, MTCH2, PCDHA3, LRFN4, ZNF528, AFG3L2, SLC8A2, AGK, P2RY2, TYR, LETM1, NEUROD4, C10orf95, LALBA,
TP53I3, CAPN3, GPR52, PUM3, RPL19, PIGO, FAM107A, MTHFR, FARP1, SPMAP2, CYP2B6, YES1, OR7A5, PLPBP, CNPY2, GPR37, MDM2, BAZ1B, SMAGP, IDO1, KAT2A, ACSM3, CHRM2, EMX1, ALDH3A1,
CHRNB2, VPS35, FRS3, ABCE1, GATA1, RPRM, TRIT1, ERMAP, CA14, SMARCA5, UCK2, GAS8-AS1, B4GALNT1, RPL38, HDAC11, TREML2, TMPRSS6, GRM2, RTL8C, C6orf15, RBMX, ZKSCAN3, POTEKP, CTDNEP1, WDR82,
ZNF507, OR2W1, SFRP1, KIR2DL4, ALPL, KIF25, PGLYRP4, PLCB2, NOTCH4, PA2G4, OR1D2, AVPR1B, TNPO3, PRB1, ATP12A, CRYBB3, CD33, NPY6RP, MUS81, PCDH7, RAB25, IGFBP4, MAGEF1, SLPI, FAM120A,
TMED1, HNRNPD, MMP26, FLRT1, UBE2I, SOX14, ST8SIA3, CRYZ, CYP2C19, PCDHB1, SLC2A9, FOXN3-AS2, AMFR, PMAIP1, DLEC1, PLSCR4, ASMTL-AS1, MTHFD1, EIPR1, TMEM63A, SYT2, EIF3J, SMCHD1, TBXAS1, SPTLC1,
EEF2KMT, ACVR2B-AS1, SRI, PTPN18
